3d FP
Rattus norvegicus, Enrichr library TG GATES 2020

Set type: genes differentially expressed in rat or human cells and tissues after a compound
Resource: https://toxico.nibiohn.go.jp/english/

Genes (418):
Senp8, Slc22a30, Phlda3, Alcam, Hprt1, Cpq, Cdkn3, Fgfr3, Stard4, Cnot6l, Akr1c3, Nampt, Sdc1, Ankh, Acot4, Foxo1, Abcc3, Kif11, Commd10, Lox, Cenpl, Lypd1, Cmss1, Ypel5, Lyst,
Ppp2r2d, Aldh1a1, Slc46a1, Socs2, Rdh5, Mtmr12, Dst, Tacc3, Zbtb20, Klhl24, Slc16a7, Ccnb2, Aspm, Ppdpf, Ano7, Aurkb, Sulf2, Kif23, Olr59, Gfra1, Ahcy, Tmem176b, Sparc, Nxt2, Xbp1,
Hycc2, Ccna2, Pak1ip1, Nfix, Prc1, Lclat1, IRGM1, Pink1, Per2, Arhgef28, Pbk, GM4961, Ca5a, Heatr3, Sri, Polr1f, Fdx2, Hmmr, Ipo11, Cdkn2c, Mki67, Agmo, Bcl6, Ect2, Ccnl2,
Enpp3, Crem, Arhgap42, Chchd6, Unc5cl, Cks2, Corin, Tra2b, Palmd, Uba5, Bdp1, Lrat, Cdc50b, Bub1, Sgpl1, Gbp7, Ubash3a, Trim26, Smim14, Gpd1l, Ifit2, Magt1, Col1a2, Fundc2, LOC102554026,
Acsl4, Sall1, Ethe1, Xpnpep2, Mab21l3, Tmem201, AMD2, Slc19a2, Slc35d2, Hao2, Adam15, Atrn, Ndufaf4, Cdca8, Slc13a4, Kcnk5, Tent5a, Phgdh, Bdh1, Rbm5, Mgat4b, Slco3a1, Bnip3, Rbm39, Acmsd,
Dapk1, Yeats4, Agpat2, Polg2, Ech1, Sack1d, Fads1, Atp1b1, Kif20b, Dsg2, Slc35f5, Glt1d1, Rxrg, Gulo, Nox4, Stac3, Afm, Abcc2, Tubb6, Zfp422, RT1-CE1, Heatr4, Slc22a25, Smoc1, Xk,
Dpy19l3, Sult2a6, Lgals1, Abcb1a, Cdk1, Uqcc6, Il33, Pttg1, Alas2, Ceacam1, Sectm1b, Trim24, St6galnac4, Pde4b, Sh3gl3, Cyp2j4, Csrp1, Cavin3, Psmb9, Csad, Hsdl2, Retreg1, Arl6ip1, Ifi27l2a, Gls2,
Mnd1, Cyp27a1, Fam89a, Mcrip2, Slc7a5, Ackr4, Kif20a, Chka, Ugt2b34l1, Loxl2, Sdr42e1, Entpd5, Hey1, Gfra3, LOC102555400, Ccno, Ptpn21, Aldh5a1, Mturn, Poteml2, Gsn, Pld1, Flvcr2, Mcm6, Cdadc1,
Gsta3, Hbb-b1, Slc17a1, Spsb4, Slc4a4, MUP8, Gpnmb, Adss1, Ube2h, Agpat3, Apoa4, Lcmt1, Col5a2, Cry1, Tmlhe, Obp3, Cyp2f4, Gpt, Ccdc28a, Eif4ebp3, Ldhd, Phtf2, Hdac2, Hsd3b7, Mmaa,
Tcf19, Fkbp11, Lmnb1, Ube2c, Mup4l1, Gcdh, Adh1c, Nrbp2, Ghrl, Cpne8, Rfc4, Cadm1, Magi3, Arhgap11a, Awat1, Abhd2, Bub1b, Cyp2a2, Ube2g2, Rnf19a, Pemt, Depdc1, Ppp3ca, Col1a1, Fbxl20,
Golph3l, Prodh1, Snx7, Zdhhc2, Trmt61a, Sorl1, Adamts9, Dlgap5, Ctps2, Mdfic, Esm1, Tmem123, Mmp14, Sardh, Prickle1, Fga, Adora2b, Pla2g12a, Mlxipl, Ttc36, Mcpt1, Pla2g2a, Ahctf1, LOC501038, Tnfrsf9,
Arb2a, Sec22b, Mat1a, Cd200, Tent4a, Ccdc80, Chmp4c, Arhgef3, Chd1l, Omd, Ablim1, Kif22, Prxl2a, Elovl5, Spc25, Abcg2, Col14a1, Orai1, Ca3, Pabpn1, Racgap1, Prcp, Tprn, Phc1, Pclaf,
Enpp2, Rrm1, Abhd15, Knstrn, Trim5, Zfp367, Zmiz2, Prlr, Fan1, Slc25a45, Fabp7, Rbl1, Pbx2, Cd320, Cdc20, Slc22a23, Slc27a5, Cux2, Pcolce, Cpt2, Sult1c3, Ncaph, Sds, Cyp2a1, Pygl,
Ppp2r1b, Klf15, LOC100910424, Nusap1, Itpk1, Duoxa1, Neu2, Gldc, Gata6, Slc22a8, 2610008E11Rikl, Hnrnpa2b1, Glyatl2, Serpina3l, Faap20, Ccnb1, Lyz2, Igfbp2, Cela1, Cyp3a18, Klf10, Dbi, Rexo4, Aig1, Pfkfb1,
Hao1, Atp8b1, Nrep, Ppm1k, Lipa, Fh, Khnyn, Lratd2, Stradb, Foxm1, Cenpf, Decr1, Rhbdf1, Pik3ap1, Top2a, Tk1, Trim59, Xiap, H2al2l, Hmgn3, Cxcl11, Cenpw, Cd59b, Foxa3, Zfp933,
Cdh17, Scn1b, Cidea, Lrp6, Selenoi, Reep5, Crybg2, Wsb1, Fmo5, Por, Ednra, Mertk, Lima1, Asl, Tmem64, Jun, Inhba, Cmtm6, Gpld1, Cdca3, Cyp2c13, Atad2, Smc2, Cxcl12, Adh7,
Smc4, Akr1b7, Serf1, Rnf11l2, Hsd17b2, Gckr, Higd1a, Crym, Tmt1b, Dctpp1, Aurka, Nectin2, Kifc1, Fabp5, Phtf1, Zdhhc23, Siae, Plgrkt
